Gene set: acetaminophen DB00316 mouse GSE37874 sample 3301
Species: Mus musculus
Database: Enrichr library Drug Perturbations from GEO
Study: GSE37874
Set type: genes differentially expressed after treatment with a drug or compound
Resource: http://www.ncbi.nlm.nih.gov/geo/

Up-regulated or higher (323):
Uvrag, Gdap2, Rps4l, Fndc3a, Sh3bgrl2, Irs1, Khdc4, Gm7334, Snx10, Rnf145, Srsf4, Fbxo11, Gm2223, Otud4, Hacd3, BC023105, Tcim, Sntg2, Smim10l1, Ugcg, Pus10, Noct, Dido1, Elf1, Plce1,
Snip1, Casp8ap2, Smarca5, H2ac23, Smg8, Cyp2j6, Ppp4r2, Rnf138, Nln, Spp1, Ubr5, Atp2c1, Ccdc127, Slc30a5, Tbc1d24, Mterf4, Prtn3, Ralgps2, Il15ra, Cadm4, Strn3, Lrrc42, Pdia5, Fcgr3, Zdhhc16,
Gadd45g, Cops2, Dnajb1, Usp33, Pawr, Gm6211, Mmp19, Rgs16, Pira1, Jun, Vps37b, Oard1, Sorbs1, Fn1, Zbtb18, Cstf3, Mob4, Serpina12, Gtf2b, Zmynd19, Zfp654, Fos, Tifa, Gm3579, Dusp6,
Ankrd28, Tada1, Cd96, Pelo, Ppp1r3c, Sirt1, Gdf15, Ccn1, Abhd17c, Slco1a1, GM3601, Ifrd2, Usp15, Fam76b, Tada2b, Lin7c, Atl2, Them4, Abca8b, Stx12, Oxr1, Arpc3, Ptp4a1, St3gal1, Slc5a6,
Oga, Bcl6, Angptl8, Slc22a7, Fam107b, C2cd2l, Zbtb25, Sfpq, Zfp36, Ces4a, Pkdcc, Gjd2os, Lrp4, Mafb, Lum, Ttc17, Krit1, Net1, Plin4, Dsc2, Serinc1, Iffo2, Abcb4, Ficd, Zfp869,
Brpf1, Rb1, Dnajb4, Nrbf2, Rcbtb1, N4bp2l1, Efhd2, B3galnt1, Zscan26, 2210418O10Rik, Ddx42, Entpd5, Pxk, Ppara, Dipk2a, Golph3, Arfgap3, Rab18, Trak1, Edrf1, Slc25a47, Arhgef3, Atp11b, Meis2, Rad1,
Srebf1, Hsd3b5, Mob1b, Pls1, Ddhd2, Arl8b, Sat1, Tomm70a, Cfd, Gna14, Setd4, Higd1c, Spin1, Ifnar1, Pcdhb11, Zdhhc20, Acot1, Usp8, Aqp9, Ubr3, Slc25a37, Keg1, Zbtb1, Srpk1, Sec23ip,
Nr2f2, Rtn4, Rbpms, Ackr3, Cks1b, Pim3, Mllt10, Katna1, Adcy6, Rcan1, Snhg11, Fabp5, Ing3, Chp1, Srsf10, Lysmd3, Tmem185b, Raly, Tob1, Mpzl2, Spata13, Scaf8, Cd24a, G6pc1, Tmed5,
LOC100048499, Ifrd1, Akap8, Elavl1, Tmem39a, Nfe2l2, Rhpn2, Tox, Rgs1, Tpp2, Lin37, Pik3r1, Kcnk5, Spryd7, Dnajb9, Vasn, Srrt, Mis12, Riok2, Cyp2g1, Gt(ROSA)26Sor, Chordc1, Gtf2h1, Irf6, Foxn2,
Xpot, Psip1, Txndc11, Ren1, Rassf5, Uap1, Nfxl1, Syne2, Sars2, Ets2, Slc38a2, Stmp1, Actr6, Fgd6, Moxd1, Rnf25, Nup155, Tbx3, Ahr, Fundc1, Foxa1, Dis3, Lipg, Rec8, Zfp105,
2310030G06Rik, Atp11c, Txlng, H2ax, Srek1ip1, Asic5, Nrep, Cbx4, Rad17, Herpud1, Xpo6, Isyna1, Hnrnpf, Sbk1, Bik, Abhd6, Vmp1, Xlr3b, Eeig1, Slco1b2, Tsc22d3, Dnajc12, Psat1, Ndfip2, Map3k5,
Tmem168, Mgat2, Prps1, Sp3, Lin9, Pfn2, Cenpc1, Arl6ip6, Hspb1, Klf3, Ythdf1, Fbxo21, Clint1, Vsig4, Obp2a, Mt1, Rapgef4, Ttc19, Capn7, Nat8f5, Prkd3, Slc25a25, Dusp1, Rnft1, Snhg14,
Bag4, 2210419D22Rik, Slc1a2, Ppnr, Cry1, Rhoq, Nup153, Vnn1, Ikbkg, Pdgfc, Cpeb2, Pi4k2b, Dbp, Nabp1, Per1, Kat2b, Twf1, Comt, Slc22a5, Lcn2, Sgk1, St3gal4, Lgals4

Down-regulated or lower (277):
2510009E07Rik, 2610528J11Rik, 2700079J08Rik, A2m, Aacs, Abca3, Abcb1b, Abcc8, Abhd1, Ablim1, Acss2, Acy3, Adamdec1, Adap2, Aldh1b1, Anapc13, Anapc2, Ankrd49, Anxa1, Apoa4, Apobec1, Apod, Appbp2os, Aqp8, Arl3,
Arsa, Ascc1, Asns, Atg101, B4galt1, BC024139, BC089597, BC094435, BC147527, Bcl7c, Bok, Ca5a, Camk1d, Capn2, Carm1, Cbr3, Ccdc107, Ccdc25, Ccl27b, Ccl9, Cd207, Cd99, Cdk5rap1, Cfp, Chac1,
Cirbp, Clec16a, Clec2h, Cntrob, Col4a1, Commd4, Comtd1, Copz2, Coq8a, Coq8b, Cradd, Crip2, Crlf2, Crtc3, Ctdspl, Ctla2a, Ctla2b, Cutal, Cxcl13, Cxcl9, Cyp17a1, Cyp26a1, Cyp2b9, Cyp2c38, Cyp2c55,
Cyp2c70, D18ERTD232E, Defb1, Dennd2b, Derl3, Dhcr7, Dnajc5b, Dnmbp, Dock6, Dohh, Dusp19, Dynll1, Echdc3, Efna1, Eif1b, Exosc5, Fam241b, Fasn, Fgf21, Fitm1, Flna, Fpr2, Fxn, Gar1, Gas2,
Gbp2, Gm14326, Gm14399, Gm4354, Gm5589, Gm5617, Gm6788, Gng11, Gpx7, Grem2, Gsta1, Gsta2, Gsta4, Gstm3, Gstm4, Gstm6, Gstt3, H1f4, H3c15, Hacl1, Hal, Hck, Hebp1, Hmga1b, Hmgcs1,
Hmgn2-ps1, Hmox1, Idi1, Ifi27l2a, Ifit2, Ifit3, Ifitm1, Ifnz, Igfbp5, Il11ra3, Il18, Isg20, Isoc2b, Itih5, Ivl, Josd2, Khdrbs3, Klhl13, Krtap4-2, Lage3, Lce1a2, Leap2, Lgalsl, Lpin1, Lpin2,
Lppos, Ltbp4, Lypd8l, Lyz2, Macrod1, Mageh1, Magohb, Gck, Marco, Matn2, Mgst3, Mien1, Cblif, Mrpl23, Mrpl40, Mrpl46, Mrps15, Mrps26, Mtch1, Mvd, Myadm, Nmi, Naa10, Naglu, Nat8,
Nat9, Nenf, Niban2, Nlrx1, Nqo1, Nqo2, Nr2f1, Onecut1, Orm2, Osgin1, Pam, Paqr7, Pcbd2, Pcdh1, Pcdhga10, Pdap1, Pet100, Pgls, Pilra, Pim1, Plac8, Plac9, Plbd1, Plk3, Pmvk,
Pnkd, Pold4, Polr2g, Ppdpf, Ppp1r14a, Prg4, Prkra, Cap1, Prxl2b, Qtrt1, Rarb, Rbm47, Rbp1, Rdh11, Rell1, Rgl2, Rnf135, Rtp3, S100a11, S100a13, Saa2, Saa3, Sco2, Sdhaf4, Sec14l2,
Serpina6, Serpinb9h, Sigirr, Sipa1, Slc15a3, Slc25a23, Slc3a1, Slc61a1, Smim19, Smim8, Snai2, Snhg1, Snhg5, Snrpa, Snrpc, Acat2, Socs2, Sprr2k, Sqle, Stab2, Stap2, Sucnr1, Sugct, Sult1a1, Sult5a1,
Tcl1b4, Tenm2, Tex11, Tff3, Tgfb1, Tgfb1i1, Tjp3, Tm6sf2, Tmem160, Tmem223, Tmem234, Tmem87a, Tpbpb, Tra2a, Tram2, Tyrobp, Ubl7, Uqcr10, Wdr83os, Wdr87, Whr1, Xlr4c, Zbtb21, Zdhhc14, Zfp472,
Zfyve19, Zglp1
